# GSE226249 2 V 4 PIRFENIDONE HUMAN

Organism: Homo sapiens
Source: Enrichr library RummaGEO DrugPerturbations 2025
Set type: genes differentially expressed after treatment with a drug or compound
Resource: https://rummageo.com/

Up-regulated or higher (865):
FBXO22, UBR3, GPATCH11, XYLT1, SKAP2, PLAUR, POPDC3, CRACD, NKX3-1, STPG1, SLC9A1, MSN, SERINC5, LMTK2, ACSL1, IDS, GCH1, NMT2, CHST15, ATRN, SCD5, FAM219A, USP22, TBCD, ANKFY1,
RAB11FIP5, PGM2, NDN, TRNP1, TMEM59, RDH5, PDE1A, MMP15, TBX18, GTSF1, RADX, GLG1, IL17RA, CHST3, CHD4, RPN2, BLOC1S2, ANGEL1, WDR37, HOXA7, FRYL, LARGE1, SGMS1, GXYLT1, FAIM2,
SLC25A5, DCXR, SNRPN, KIF1B, TNFRSF10D, OAT, CCND2, TAC4, IL27RA, DYRK3, TMEM9B, DMKN, TMEM8B, EEF2KMT, PTPN1, SFRP1, GYS1, RALGAPB, DST, CHST11, RNF135, BST2, ATP9A, NCOA7, SH3BP5,
KDM5D, TMEM209, NRP1, ERV3-1, TMEM140, TSC22D2, KDELR2, XPNPEP3, NCAPD3, AUP1, ABHD16A, MFAP5, POLR3E, ATP5F1A, ATP5MC3, GPAT4, CHSY3, PLA2G12A, H2BC4, APMAP, NIPAL2, FLNC, PTPRD, H1-0, MAP1B,
ZHX3, FZD6, MICA, COL13A1, TMEM127, UCHL1, ADGRL2, DEXI, UBAP2, RHPN2, MAP4K4, AP2M1, TMCC1, TMEM37, OTUD7B, MARCHF6, MGMT, PRRG4, KLF14, MMP14, ZP3, GM2A, CCDC144A, CHKA, DUSP3,
PABPC4, TJP2, ABLIM1, METAP1, CCDC15, EXTL3, PGM5, CNTN3, AP1G1, UBFD1, APLP2, UBB, SF3A1, PSMD4, USB1, ATP10D, ZCCHC17, AHCYL2, TUBA1C, CPE, MARCHF3, PPP3CC, ACYP1, PLCE1, EYA2,
NT5C2, EIF4G3, STARD8, VPS39, PLOD2, PI4K2A, PEX6, NEIL2, KAZALD1, CEP19, WNK4, ALDH1A3, TIMP3, TLE1, S100B, MYO5A, EMC1, FAH, RTCA, PCYOX1, TXNRD1, GATA2, PLEK2, DYNC1H1, LMAN2L,
PRKCA, ATP1A4, KIF3B, MSI2, TOMM34, ELOVL5, CNEP1R1, ZDHHC3, SYBU, SLC25A42, MRS2, FAM168B, ARMCX2, RPL39L, SMAP2, MCOLN2, AAGAB, ARAP2, KIF21B, SNRPA1, UBL3, SAMHD1, FAM32A, SARAF, ST3GAL4,
BRPF3, SELPLG, HLCS, TBC1D1, PTPRB, SLC1A3, DAPK1, SH3RF1, SCARB2, STOX1, SRPRA, KIF13A, POLR1A, EIF5AL1, HSP90AA1, ZNRF1, ADAM12, STARD7, PBX3, PAMR1, STIMATE, KCNS3, VIM, HABP4, LARP6,
TMEM87B, AFG3L2, ULBP2, SOD2, HOMER2, UNC13B, PIP4K2B, FUT8, POLR2A, HOXA10, EDA, AUH, SRPX2, TMEM151A, CCDC93, CHMP7, NTNG2, SLC30A1, RUMY4, C3orf52, ESYT1, PPP2R1A, ACAA1, BCAP29, LAMA2,
ST3GAL3, PGF, NAA35, ZFP57, ABCF1, TANC2, ITGB5, CMBL, WRN, TENM3, ANO6, ZFYVE9, GZMM, CAPRIN2, ENDOD1, CCNY, FKBP5, SLC35E1, PDPR, TMEM154, NDUFA6, ENSA, GPX3, MAPKAP1, SELENOI,
DNAJC3, GLYR1, TMED10, VTI1B, TIMM50, PITRM1, UTY, YIPF6, ANKDD1B, SNX19, ZNF592, MFSD1, C2CD2L, KIAA1958, MAPK1IP1L, FBXO42, CASK, TBC1D16, AHNAK, SRD5A3, ATP6V1H, EXOC8, TBCE, AMY2B, PRKDC,
NPC1, FXR2, EIF3C, MTCH1, LMO7, GSTT2B, IGF2R, EPDR1, TUBB4B, SCFD2, HSPA5, BACE1, CSRNP2, RNPEP, ELOA, SLC25A37, RPS4Y1, PON2, UBE4B, ANKRD54, DYNLL2, CPNE3, POLGARF, EZR, GSTM1,
TRAPPC4, ATP6V1A, SOD1, NMNAT2, HAGH, ASB7, ABL2, STXBP1, SRXN1, TSPAN11, TADA2B, ZNF385D, ULK2, SLC25A30, PLEKHB2, ALDH3A2, ARHGAP35, TMEM200A, TPRG1L, PARD3, CCDC152, GRAMD2B, RPRD1A, ADTRP, WNK1,
HOXA9, IGF2, MXRA7, SEMA4F, TRIM36, SSU72, SNU13, TMEM245, GYPE, SESN3, INSYN2A, QDPR, VAMP8, BLTP2, TRMT9B, DPY19L1, CLPTM1L, POMZP3, GABRQ, THADA, KIAA1549L, NOTCH2, NMT1, HLA-B, TBC1D4,
IFI27L1, WDFY2, SZRD1, OR10G4, RNF10, TPMT, GRB2, MYO1D, RRP7A, SCAMP3, B4GALT6, PRNP, DESI2, MTOR, NALCN, H2AC6, OGA, PERP, COPRS, EPHB1, ZZEF1, ARHGEF26, SOCS4, FAM228A, PKM,
UCHL3, RNF19B, GOLM2, SLC16A2, LZTS3, WDR11, HDLBP, FAM117A, TUFT1, POM121C, DNAJA3, COX7A2L, TRAP1, KCNC4, DNAJB1, NSF, B4GAT1, JAM3, CPXM2, CRLF1, PSMD8, CAMK2G, ANKH, GSK3A, DDB1,
TLR4, GCNT1, ACSS2, RAB7A, DNAJC6, TUSC2, F2RL1, HERC1, PPIF, MAN2A1, MPV17L2, BHLHE40, RRP12, TIPE3, PRPS1L1, TGOLN2, ATP6V0D1, GPHRA, RUNX3, PRADC1, EDEM2, AFF1, MFAP3L, PI4KB, SPRYD3,
SLC5A3, AMFR, TSFM, BNC1, EIF4EBP2, SFRP4, STRIP2, ELOF1, FAM120A, EIF1, KCNK1, GPAT2, ADD2, REEP3, YKT6, DNMBP, NLGN4X, DOK5, A3GALT2, WSCD1, POMGNT1, ALAS1, TOM1L2, CBFB, TERF2,
SMG5, SLC39A8, MMS19, FMO3, EPG5, TRAK1, WDR26, CEP104, HGSNAT, MRI1, DDX3Y, NUP214, MIURF, ZNF516, OSGIN2, LAMC1, TSPAN3, KIDINS220, EMB, COL6A6, KLC1, RABEP1, REST, B4GALT1, SLC38A1,
EEFSEC, REXO4, WDR7, SEL1L, RPLP0, CLEC16A, USP32, TMED5, PKIA, RMDN3, MAP2K3, NIPAL3, ERC1, SMIM3, CANT1, EFR3B, NTSR1, CDH19, DOCK5, PPP1R10, HLA-C, AXDND1, TMEM120B, ARPC1A, CHI3L1,
MED29, TUBB3, ASCC2, CNIH3, GCC1, ATP6V0B, USP5, COPG2, VPS16, DCAKD, PDPN, GPR108, GATC, ERMP1, ATOX1, MAPRE2, DAG1, EIF1AY, CMTM7, BEX2, PTDSS1, AGAP1, GLS2, PHB1, H2BC21,
ADAM15, FAM174B, UBE3B, PSMF1, MICU1, EHD3, NRBP1, NFS1, SEC24C, TCF19, CERK, PKP4, LRRC4, FTL, RRM2B, FNBP1, USP9Y, PPP3CA, WNT5B, GAS7, SNPH, ITFG1, DNAJB14, PTGES2, ERCC6,
PSMD3, TRAPPC11, TMEM131, SLC30A4, PLCL1, FARP2, ACTR1A, UXS1, PREX1, TOR1AIP2, OAZ2, BLTP3A, EPB41L5, EIF4G1, KANSL2, CORO2B, POFUT1, HSPA4L, SLC6A17, HM13, NCSTN, RAD54L2, PIP4P1, STX3, NIN,
RETREG2, PEX5, NSFL1C, COA8, DIAPH1, TIMM22, AP2B1, CA12, ARID1A, CMTR1, SNX32, GDF11, ZNF391, KLHL2, PSG4, C5orf58, MCM3AP, NOP9, HYOU1, ZBTB18, LGI2, DCBLD2, HMOX1, DNAJC1, AKR1B1,
MPRIP, ABCF3, BEND6, SLC25A44, DNAJB4, SEC14L1, GOLM1, VPS53, SH3KBP1, KDM1B, ZDHHC11, LPIN1, STYX, ALKBH5, TM9SF2, CERS6, ZDHHC5, SESN2, MYCBP, IDH1, ADAM23, LARS2, HOMEZ, PGAP4, PCYOX1L,
NFASC, GPNMB, ERCC8, TGM2, ACE, HSPH1, NCOA1, EPHB2, EIF3K, MFN2, GDE1, VCP, LPCAT1, SNX29, EXT2, ECM1, GPR176, DTD2, ARMC7, MAPK1, CPPED1, OAF, WDCP, CLCC1, MCFD2,
CLSTN1, CAPN2, NRP2, FKBP9, ATP6V0E1, TBC1D5, UHMK1, DZIP1, PEX13, RPS10, APEH, SUPT6H, CMTM2, FAT3, ISLR, BTBD9, SLC6A4, CNGA3, RNF11, LRBA, OAS3, ERN1, TSPYL1, SLC44A1, STXBP5,
P4HA2, RSPH3, RIPK1, PITPNA, ACO2, BHLHE41, TBC1D13, CTSL, FLRT2, IER5, CYTH2, TACC1, SRGAP2, UAP1, CEP85, EGFR, UNC5B, NPLOC4, ATP6AP2, SECISBP2, ARHGEF12, CDYL2, ENPP4, SMIM31, HDAC3,
GPAM, MT1B, TTC14, SACK1G, FTH1, CYB5R1, HOXA5, LAMC2, ADPGK, FAM222B, HIF1AN, ETNK1, FBXO9, TMEM38B, ELOVL1, PRPF19, CHORDC1, GPRIN1, RANBP10, PLCG1, ACACA, TMEM68, NLGN4Y, ZFY, RRP1B,
PDE12, TRAPPC14, ADAMTS3, ANXA2, DNAJB12, H3-3B, HMGXB3, WARS2, SURF4, ILRUN, APBB2, SNRNP200, FKBP4, SLC1A1, CSTF2, NPIPA8, MTFMT, DNPH1, PDPK1, SURF1, TGFBR2, MLEC, SLFN5, SLC16A14, C9orf78,
SERTAD1, KLF10, NFAT5, KATNIP, AK3, EPOP, KIAA1549, PHF20, CLEC14A, SPTAN1, CADPS2, TEP1, ZCCHC14, SLC7A1, PLPP4, EGFL7, NDFIP2, NPTXR, YRDC, RPN1, GPR137B, TCTN3, FKBP15, PITHD1, UBN1,
VPS4A, SLCO3A1, PDCD6IP, GCLM, PCDH10, PACC1, SAMD1, GALNT10, PTGFRN, KIRREL3, ZDHHC9, TMEM132B, BRI3BP, TRAPPC10, MYT1, DUSP14, PHF8, TDRKH, INTS5, RFLNB, PCDHGA10, PXDN, ALDH1A1, GLB1, AGXT,
SLC6A8, VPS26B, CRYL1, LYN, CSTB, UNC45A, FIGN, CYP2U1, CSMD2, EPHX1, DIP2B, MAP1LC3B2, PLA2G15, SEMA7A, ARMH4, ZDHHC14, ENTPD6, RMC1, WASF3, JAK1, OPN3, NEO1, DHX16, APBB1IP, TSPAN17,
ASH1L, KREMEN1, EIF1AD, PCOLCE2, PTGER3, OSBPL6, RNASET2, GFOD1, TMED9, RPS6KA1, PEA15, BRD2, C8orf58, MEGF9, ADAMTSL1

Down-regulated or lower (818):
GAL3ST4, LDB2, KRT7, TMEM237, NFKBIZ, F2RL2, ARHGEF25, RASA2, LAYN, LRRC2, MUC7, ACOT2, GATA4, C5orf24, SPON1, CTHRC1, TBC1D3D, LRIG3, JUP, PTN, COL8A1, AMMECR1, ZNF436, TCF12, TOE1,
MTMR2, KAT6B, PDE10A, KYNU, GOLGA6L4, LAPTM4A, F2R, BRINP3, SEMA6D, PDGFRA, RWDD2B, LMOD1, ANGPT1, AP3M2, FGF7, CD200, NPRL3, FAM43A, C17orf67, SLC22A4, STEAP1, HAUS4, ELOVL2, DPF3, RNASEH2A,
SLC16A7, SLC25A29, NCKAP5, ZNF334, NREP, CXCL12, LPAR6, BCL2L2, RPS10-NUDT3, MMD, IL7, PIBF1, LRIG1, FBN2, EDIL3, ZNF512, BMP5, ARL6IP5, GULP1, ZNF608, SMOC1, RARG, GJA3, TCEA3, INHBA,
SFXN2, CREB3L2, TNNC1, PATZ1, CASP1, CLEC12B, SGIP1, SCN9A, POLE2, HSP90B1, TBX3, CHRAC1, SLC43A3, WSB1, NBPF8, JCAD, CLU, SYNPO2, SLC24A3, CEP135, B4GALT4, CMTM3, IGFBP4, ARHGAP9, FILIP1L,
TRPC5, TFPI, IRF2BP2, STC2, STING1, APIP, ARHGAP20, SMIM29, RGMB, PXYLP1, ZNF266, FUS, ACKR4, IRAG1, ANKRD10, GNB4, SLC38A2, MASP1, MARVELD2, EEF1AKMT3, PLAT, ARSI, SLC8A1, EHBP1L1, RCAN2,
SMIM10, TMCO6, WDFY1, BDNF, THNSL2, NCAM2, TOX, SETDB2, TNFSF15, PHF19, DIS3L, FGFR1, PTGIS, ZBTB38, NPTX1, RPGR, SCN3A, RUNX2, TNFRSF19, COL4A6, C12orf75, ZFP36L2, DGKE, KNTC1, LAMB1,
USP53, SALL1, WASHC2C, ETS2, ADAMTS1, SLITRK6, NAIP, TEAD3, MYCBP2, ZNF470, SLC38A4, ABCC4, TMEM123, MCM3, STAMBPL1, PITPNM3, LYSMD2, TAS2R30, ZNF655, LEPROT, SEMA3A, GFUS, IGFBP3, SEMA3E, CCN4,
C14orf119, TLDC2, PCSK5, GRPR, PRKCI, DNER, ACVRL1, MOXD1, LYPD1, BICC1, AEBP2, SHC4, EIF2S3B, RNLS, G0S2, RPS6KA6, MYCT1, SIX1, DNAH5, BMP4, EMP3, IMPA2, EHBP1, ESPL1, KDSR,
TMTC1, RELN, TUG1, FOXP1, BMP2, TCF7L2, IKBKB, CD55, IL1R1, COMMD2, ZNF521, IL4R, GALNT18, SAMD9L, HERC4, PBX2, PYROXD1, NOG, MAFF, CTSC, DENND2A, ODR4, EDN1, CCDC14, FAM180A,
ARHGAP28, SMC5, CABLES1, ZNF239, PIMREG, CCN2, SLIT2, SMAD3, ERAP2, ZNF100, GALNT5, MAML2, NTF3, FRMPD4, GBP2, ADGRG6, MYLK, CAV1, SMARCA1, MARCKS, TMEM176B, HDGF, SERPINB1, TSPAN12, METTL13,
SHISA3, ALDH1B1, GJA1, SOS1, P2RX1, SFMBT2, TRABD2A, ARSJ, SHH, PAWR, CAVIN2, ADGRE5, MAPDA, NTN4, SPATA13, C15orf62, TWSG1, FCMR, SYNM, LRRN3, CHD3, NID1, FANCL, ZNF518B, IGFBP5,
PRKAA1, HNRNPDL, NR1H3, AGPAT4, TBC1D8, SOX9, SPSB1, RIPOR2, ABCB6, KMT2E, STOM, ALG13, FST, TIPARP, ST6GALNAC3, LRRK2, GK, WDR35, ALS2CL, OXTR, KLF9, DSG2, RSPO3, TFPI2, HSPA2,
SLC38A1, SCN7A, TNFAIP6, POSTN, ZNF660, MYOCD, SCAMP5, CAMK2N1, FAM107B, RGS9BP, MYD88, PITX2, SOCS2, KCNE4, ADSS2, CCDC125, THUMPD2, CCDC102B, CCN3, NEFM, PAX6, MYL6, TSPYL5, ARHGEF39, GSTT1,
KCTD7, SEPHS1, PMAIP1, XAF1, OSBPL3, DOCK9, AVPI1, ALPL, CPT1A, PDPK1, MEX3A, PDE4D, TLCD3A, LXN, ACTC1, SOCS5, PRDM8, ITGAE, TMEM106A, COLEC10, FASN, RNF150, PTPN20, TIGAR, TMEM200B,
RBMS1, PLN, SYT1, PHF10, EML1, ZMYM3, SULF1, PER3, GSAP, CLDN1, SRGN, TCF21, PLS3, TRAF5, CASP4, SHISAL1, CHN1, IFI44L, IFT38, PRRX1, GLIPR1, GABBR2, RCHY1, USP18, ADAMTS5,
RELL2, TMEM65, FKBP7, GREM1, RASSF2, FERMT2, SNTB1, WWTR1, LIMS1, KMT5B, NECTIN3, HTR1B, PLPP3, SLC43A1, ABI2, TCIM, FIBIN, CHRDL1, PRR3, TGIF1, AKR1A1, CENPV, PMEPA1, HYI, RPL9,
HAS2, JPH2, PARP8, AZIN2, TM6SF1, ADA2, SPOCD1, NR4A2, LCORL, CRYAB, TTC39C, TGFB1I1, NAV1, NEURL1B, NES, RASL11A, PCIF1, IL31RA, BMPR1B, ZBTB26, LACTB, KLHL5, STS, SORD, ANKRD28,
JAM2, HDIP1, RHOBTB3, CASZ1, ZFPM2, RBPMS, PRICKLE1, BLK, ARHGAP6, DTX4, AK5, CXCL8, HSD17B2, DOCK2, SEPTIN6, ZBED11, MMP12, TRPC3, AARS1, CRISPLD2, C14orf132, PHKB, BNC2, CDKL5, PLXDC2,
H3C7, KCNK6, ZFP1, PRUNE2, GPCPD1, EGFLAM, ACTG2, C4orf17, STEEP1, MACROH2A2, ZNF124, KCNAB1, DTWD1, NLGN3, RASSF3, STX11, SYCE1, FOXF2, SNCAIP, CSRP2, SASH1, NFE2L2, TNFRSF11B, SNUPN, APCDD1,
BBOF1, KLHL23, SLC39A6, CCL2, ELFN2, EVA1A, LUC7L, MFSD6, PTTG1IP, FBXO4, KDELR3, BDKRB2, PSPC1, CFH, ECEL1, IRF9, RTL6, GPR68, IVNS1ABP, DDB2, COL12A1, NEXN, SEMA3D, CEP57, ZEB2,
PNMA2, CFAP161, STK32B, STAT6, CYB5R2, USP46, PENK, DPY19L3, TEK, PSD3, KLF11, RBL2, KCNK2, CDH13, PDHX, CAMK4, RAPGEF3, ABCC3, DCN, ZBTB1, SORL1, AREG, TBX4, TTC39B, GABRB3,
CYTL1, ITPRID2, CTNND1, RASIP1, CHRNB3, DZIP1L, MAP4K3, MFAP2, SPRY1, ZNF33B, CYP2S1, PRKG2, EPHA5, HEMK1, DRAM1, SNX9, CD4, ADARB1, LGALSL, TMEFF2, CGREF1, L3MBTL3, P4HA3, SDC2, CTSZ,
SLC15A4, SLC4A7, CFLAR, ARHGAP42, TBXAS1, TGFBR3, KAZN, PDK4, KCNH5, SGCD, CCDC3, VWA5A, MIPEP, PCDH9, SYTL2, BCL11B, BMAL1, ZNF718, HIVEP1, MAOB, DUSP10, ZNF471, NHSL1, EWSR1, ZEB1,
DPYSL3, NAA40, HIRIP3, CDCA7, RGCC, ARPIN-AP3S2, VASP, IL16, ABHD17C, STK11IP, RTL8B, MIPOL1, INSL4, IL17RE, RIPOR3, MYADM, RNF152, MTMR11, CSGALNACT1, NCF2, VAT1L, ANXA6, FAM167A, NEDD9, GPR20,
GSTM5, TRPA1, PFDN5, C5orf46, ACAD11, TMX3, C1RL, CLDN11, ARL10, PTGES3L, ALDH6A1, MRRF, DIRAS3, CLDND1, PER2, LIN7A, NRM, KSR1, LHFPL2, BDKRB1, TCTA, TBL1X, TENT5C, SYNJ2, ENO3,
AFTPH, WWC1, GNG4, MTA3, ZNF605, GFRA1, EREG, COL3A1, WNT2B, SORT1, KCNMA1, SLC7A2, LCMT2, MCAM, RIN2, EDNRB, EDNRA, NRG1, ANAPC15, SOX4, IRS2, GABARAPL1, ARHGDIB, TPD52L1, SCN2B,
FBXL2, SHTN1, GSTM3, LRRC8D, CDC42EP3, DSTN, TPM4, PRDX2, SIPA1L2, TM4SF1, HHEX, MORC2, ACAA2, ILK, INPP4B, OR8D1, MYPN, ZNF532, LIAT1, KCNH1, HIF1A, SPECC1, PCDH18, EXT1, CHML,
PBLD, SLC38A5, GPRC5A, OLFML3, ITGA1, PELI2, SEMA5A, WNT5A, CFAP251, CEMIP, GTF2H2, GORAB, KIF5A, GRIN2A, VWDE, UBASH3B, DEMA1, ZRSR2, NBPF26, ING3, PLK2, MTHFD1L, LRCH2, TRIM56, EYA4,
DOK6, CDK2, SLC2A1, RCAN1, LRRC15, ITPRIP, ADAM19, HAPLN1, QTRT2, DBNDD2, LPAR1, CCDC9B, FLII, IL1B, MSRB3, MKX, SLFN11, NID2, EPB41L2, TM4SF4, IGF1, SPESP1, PTGS1, SGK1, HPSE2,
RAB38, SETD5, CLEC1B, PLAU, DHFR, CARD16, COL4A1, FAM86B1, PRKD1, FGL2, CADPS, GRIA4, ARL17B, DAXX, REXO5, C4orf46, NHLRC3, SELENOW, IGF2BP1, ABCC9, DLL4, DIXDC1, PPP1R3C, PTCH1, FLRT3,
POTEE, CADM1, MMP1, TRIM5, WFDC1, MUSK, SMIM43, PHLDA1, BOC, PDGFD, FOXE1, GALNT3, FRMD4A, RBBP4, TSPAN2, ACTA2, GYG2, FGD4, SAMD12, LRRN1, ZNF585B, THOC5, DMD, CALB2, CALHM5,
CHL1, MATN3, ABCA1, TMOD1, RHOJ, PAQR8, ALPK2, BRIP1, MAPK10, IL7R, RAP1GAP2, TRPC6, IGFBP7, STAT2, BEX4, POGLUT3, NBPF1, CEP126, FBLN5, MAN1A1, PIGP, DDX51, RAB42, RND3, RAB3IL1,
PRSS12, PLEKHH2, PBX1, CD274, LPP, COLEC11, POLI, ANXA3, KCNJ2, FANCC, COXFA4, PRG2, TRIB2, SCN4B, RALGPS2, TSPYL4, SMARCD3, UIMC1

Study: GSE226249
